# Top Endothelial Cell-Enriched Genes In Humans And Mice PMID29892006

Organism: Mus musculus
Source: Enrichr library HDSigDB Mouse 2021
Set type: gene signatures collected for Huntington's disease research
Resource: https://www.hdinhd.org/

Genes (963):
A4galt, Abcc4, Abcc6, Abcc9, Abcg2, Abhd2, Ablim1, Ace2, Acer2, Ackr3, Acta2, Actn1, Actn4, Acvrl1, Adamts1, Adamts9, Adamtsl2, Adcy4, Adm, Adora2a, Adrb2, Afap1l1, Afap1l2, Agrn, Agtrap,
Ahnak, Aif1l, Ajuba, Akap12, Alas1, Alpl, Als2cl, Amotl1, Amotl2, Angpt2, Angptl2, Angptl4, Ankrd37, Ano1, Ano6, Anpep, Antxr2, Anxa1, Anxa2, Anxa3, Anxa4, Anxa5, Anxa7, Ap3s1, Apbb2,
Apcdd1, Aplnr, Apod, Apold1, Aqp11, Arap3, Arhgap18, Arhgap27, Arhgap29, Arhgap31, Arhgap42, Arhgap6, Arhgdib, Arhgef15, Arhgef5, Arl4a, Art3, Asb4, Aspn, Ass1, Atf3, Atox1, Atp10a, Atp10d, Atp13a5,
Atp1a2, Atp2a3, Axin2, B2m, B3gnt2, B4galt1, Bambi, Bcam, Bcl6b, Bgn, Bhlhe40, Birc3, Bmpr2, Bmx, Bnip2, Bok, Bsg, Bst2, Btg2, Btnl9, C2cd2, Calcrl, Cald1, Capg, Card10,
Card6, Casp12, Casp7, Casp8, Casq2, Cast, Castor1, Cav1, Cav2, Cavin1, Cavin2, Cbfa2t3, Ccdc125, Ccdc141, Ccdc3, Ccdc85a, Ccm2l, Ccn1, Ccn2, Ccnd1, Ccrl2, Cd109, Cd151, Cd248, Cd2ap,
Cd320, Cd34, Cd38, Cd40, Cd55, Cd93, Cdc42ep3, Cdc42ep4, Cdh5, Cdk2, Cdkn1a, Cdkn1c, Cdkn2b, Ceacam2, Cebpd, Cemip2, Cfhr4, Cfi, Cflar, Cgnl1, Cldn5, Clec14a, Clec1a, Clic1, Clic4,
Clic5, Cmtm8, Cngb1, Cnksr3, Cnn2, Cnn3, Cnot6l, Cobll1, Col14a1, Col18a1, Col1a2, Col4a1, Col4a2, Col4a3, Colec12, Cox4i2, Coxfa4l2, Cp, Cpne8, Cpt1a, Cr1l, Cracr2b, Crem, Crim1, Crip1,
Crip2, Crispld2, Crybg3, Csrnp1, Csrp2, Ctbs, Cthrc1, Ctnna1, Ctnnb1, Ctsh, Ctsw, Cxcl12, Cxcl3, Cysltr2, Cyth3, Cyyr1, Dab2, Dab2ip, Dach1, Dap, Ddc, Ddx60, Degs2, Dennd2c, Dennd3,
Depp1, Dgkh, Dipk2b, Dlc1, Dll4, Dnah3, Dnah6, Dnase1l1, Dock6, Dock9, Dok4, Dpp4, Dram2, Dsp, Dtx3l, Dusp1, Dusp6, Dysf, Ebf1, Ebf3, Ece1, Ech1, Ecm1, Ecm2, Ecscr,
Edn1, Edn3, Ednra, Efna1, Efr3b, Egfl7, Egfl8, Egflam, Ehd2, Ehd4, Eif2ak2, Elf1, Elk3, Elovl7, Emcn, Emp1, Emp2, Eng, Enpep, Entpd1, Eogt, Epas1, Epha2, Epha4, Ephb4,
Erg, Esam, Esyt1, Esyt2, Ets1, Ets2, Exoc6, F11r, F2r, Fam107a, Fam110d, Fam124b, Fam43a, Far2, Fas, Fat4, Fbln1, Fbln2, Fbln5, Fcgrt, Fcho2, Fendrr, Fermt2, Fgd5, Fgd6,
Fgfbp1, Fhl3, Fhl5, Filip1, Filip1l, Fli1, Flna, Flnb, Flrt2, Flt1, Flt4, Flvcr2, Fmnl3, Fmo2, Fn1, Fnbp1l, Fndc3b, Fosb, Fosl2, Foxc1, Foxf1, Foxf2, Foxo1, Foxp1, Foxq1,
Frmd6, Fry, Frzb, Fstl1, Fxyd5, Fzd4, Fzd6, Gadd45a, Galnt15, Galnt18, Garre1, Gata2, Gbp11, Gbp2b, Gbp7, Gch1, Gcnt2, Ggt1, Ggt5, Ghr, Gimap1, Gimap3, Gimap4, Gimap6, Gimap7,
Gimap8, Gja4, Gjc1, Gnai2, Gng11, Gng5, Golim4, Gpc3, Gpcpd1, Gper1, Gpihbp1, Gpr4, Gprc5a, Gprc5c, Gpx1, Grap, Grb10, Grb7, Gstt2, Gulp1, Hapln3, Hbegf, Hdac7, Heg1, Helz2,
Hes1, Heyl, Hhex, Higd1b, Hilpda, Hip1, Hipk3, Hmcn1, Hmgcs2, Hpcal1, Hrct1, Hspa12b, Hspb1, Hspb8, Hspg2, Htr2a, Hyal1, Hyal2, Ica1, Icam1, Icam2, Id1, Id3, Ier2, Ifi27l2b,
Ifi35, Ifi44, Ifi44l, Ifih1, Ifit1bl1, Ifitm1, Ifitm2, Ifnar1, Ifrd1, Igf1r, Igf2, Igfbp3, Igfbp4, Igfbp7, Igsf5, Il10rb, Il15, Il15ra, Il17rd, Il1r1, Il2rg, Il6, Impdh1, Insr, Iqgap1,
Irf1, Irf7, Isg15, Ism1, Isyna1, Itga1, Itga4, Itga5, Itga6, Itgb1, Itih5, Itm2a, Itpkb, Itpr1, Itpr3, Itpripl2, Jag1, Jag2, Jam2, Jcad, Jun, Kank2, Kank3, Kank4, Kcne4,
Kcnj8, Kcnq1, Kcp, Kdr, Kif26a, Klf10, Klf11, Klf2, Klf4, Klf6, Klf9, Klhl4, Lama2, Lama4, Lama5, Lamb1, Lamb2, Lamc1, Lats2, Layn, Ldlrad3, Lef1, Lepr, Lgals1, Lgals3bp,
Lgals9, Lims2, Lmna, Lmntd1, Lmo2, Lnx2, Lpar4, Lpar6, Lratd2, Lrp10, Lrp8, Lrrc32, Lrrc8c, Lsr, Ltbp4, Luzp1, Lxn, Ly6e, Ly75, Lzts1, Madcam1, Maff, Magix, Mall, Mansc1,
Maoa, Map3k1, Map3k8, Map4k2, Mapk12, Marveld2, Mcam, Mcc, Mcf2l, Mcl1, Mdfic, Mecom, Megf6, Meox1, Mfge8, Mfhas1, Mfng, Mfsd2a, Mgp, Mgst1, Mindy1, Mlkl, Mmp25, Mmrn1, Mmrn2,
Mospd1, Mpp7, Mpzl1, Mrtfb, Msn, Msrb3, Msx1, mt-Tf, mt-Tv, Mtus1, Mx2, Myct1, Myh11, Myh9, Myl12b, Myl6, Myl9, Mylk, Myo10, Myo1b, Myo1c, Myo1e, Myof, N4bp3, Nampt,
Ndnf, Ndrg1, Nebl, Nectin2, Nedd9, Nes, Net1, Nfkbia, Nhsl2, Niban1, Niban2, Nid1, Nid2, Nkd1, Nmi, Nod1, Nos2, Nos3, Nostrin, Notch3, Notch4, Notum, Nox4, Nr2f2, Nr4a1,
Nrep, Nrp1, Nucb2, Nxn, Nxpe2, Ocln, Ogn, Olfml2a, Omd, Osmr, P2ry14, Pald1, Palmd, Paqr5, Parp14, Parp9, Parva, Parvb, Pawr, Pcdh1, Pcdh12, Pcdh18, Pcdh19, Pcolce, Pcp4l1,
Pde2a, Pde4c, Pde5a, Pde7b, Pdgfb, Pdgfd, Pdgfrb, Pdlim1, Pdlim7, Pdzd2, Pear1, Pecam1, Pgf, Pglyrp1, Pgm5, Phactr2, Phldb2, Piezo1, Pik3r3, Pik3r6, Pip5k1b, Pir, Pkn3, Pla1a, Pla2g4a,
Plat, Plaur, Plcb4, Plce1, Plec, Plekhg1, Plekhg2, Plekhg5, Plin2, Plk2, Plod1, Plp2, Pls3, Plscr1, Plscr4, Pltp, Plxdc1, Plxna2, Plxnd1, Pmaip1, Pmepa1, Pml, Podxl, Polk, Pomp,
Ppfibp1, Ppic, Ppp1r13b, Ppp1r15a, Prcp, Prdm1, Prelp, Prex2, Prickle1, Prkch, Prkd2, Procr, Prom1, Pros1, Proser2, Prr5l, Prss23, Prx, Psma8, Psmb8, Psmb9, Psme1, Psme2, Ptbp1, Ptges,
Ptgfrn, Ptgis, Ptgs2, Pth1r, Ptpn12, Ptpn14, Ptprb, Ptprg, Ptprk, Ptprm, Ptprr, Pttg1ip, Rab11fip1, Rab13, Rad54b, Rai14, Ralb, Ramp2, Rap1b, Rapgef4, Rarres2, Rasd1, Rasgrp2, Rasgrp3, Rasip1,
Rasl12, Rassf3, Rassf9, Rbms1, Rbms2, Rbms3, Rbp1, Rbpms, Rcsd1, Reck, Rell1, Rergl, Ret, Rflnb, Rgcc, Rgs3, Rgs4, Rgs5, Rhbdf2, Rhobtb1, Rhoc, Rhoj, Ripor1, Ripply3, Rnd3,
Rnf125, Rnf144b, Rnf152, Rnf213, Robo4, Rpl35rt, Rpl38, Rps11, Rps16, Rps18, Rps19, Rps20, Rps27, Rps5, Rps7, Rras, Rsad2, Rsu1, Rtp4, Rundc3b, Runx1t1, S100a10, S100a11, S100a13, S100a16,
S1pr1, S1pr3, Samd9l, Sav1, Scarb1, Scarf1, Scgb3a1, Sec24d, Sele, Selenop, Sema3c, Sema3g, Sema7a, Septin10, Serpinb9h, Serpine1, Serping1, Serpinh1, Sertad1, Sgms1, Sgms2, Sgpp2, Sh2d3c, Sh3bgrl, Sh3bp4,
Shank3, She, Shisa5, Shroom1, Shroom4, Sigirr, Sik1, Sinhcaf, Siral2, Slc16a1, Slc16a12, Slc16a2, Slc16a4, Slc19a3, Slc1a1, Slc22a8, Slc25a24, Slc29a1, Slc2a1, Slc30a1, Slc31a1, Slc35f2, Slc38a11, Slc38a3, Slc38a5,
Slc39a10, Slc39a8, Slc3a2, Slc40a1, Slc43a3, Slc46a3, Slc52a3, Slc5a6, Slc6a12, Slc6a6, Slc7a1, Slc7a5, Slco1c1, Slco2a1, Slco2b1, Slfn5, Smad6, Smagp, Smoc2, Smpdl3a, Smtn, Snai2, Snrk, Socs2, Sorbs2,
Sorbs3, Sos1, Sox13, Sox17, Sox18, Sox7, Sp100, Spaar, Sparc, Sparcl1, Spock2, Sptan1, Sptbn1, Sqor, Srarp, Srgn, St3gal1, St3gal6, St6gal1, St6galnac2, St6galnac3, St8sia4, St8sia6, Stap2, Stard13,
Stard8, Stat6, Stc1, Steap4, Stk24, Stom, Stra6, Svil, Swap70, Syde1, Syne2, Synm, Synpo2, Syt15, Tagln, Tagln2, Tal1, Tamalin, Tanc1, Tap1, Tax1bp3, Tbc1d1, Tbc1d4, Tbx15, Tbx18,
Tbx3, Tbx4, Tbxa2r, Tcf7, Tcf7l1, Tcim, Tcn2, Tdrp, Tead1, Tead2, Tec, Tecrl, Tek, Tesl2, Tfpi, Tfpi2, Tfrc, Tgfb1i1, Tgfb2, Tgfbr2, Tgfbr3, Tgif1, Tgm2, Thbd, Thsd1,
Tiam1, Tie1, Timp1, Timp3, Tinagl1, Tjp1, Tm4sf1, Tmem123, Tmem140, Tmem154, Tmem204, Tmem252, Tmem44, Tmem88, Tmod3, Tmsb10, Tmtc1, Tnfaip1, Tnfaip3, Tnfrsf10b, Tnfrsf19, Tnfrsf1b, Tnfsf10, Tns1, Tns2,
Tpd52l1, Tpm1, Tpm2, Tpm4, Tram2, Trim12a, Trim16, Trim25, Trim56, Trim6, Trpc3, Trpc4, Trpm6, Tsc22d1, Tsc22d3, Tshz2, Tspan12, Tspan18, Tspan4, Tspan6, Tspo, Ttn, Ttyh2, Tuba1c, Txnip,
Uaca, Ube2l6, Unc45b, Ushbp1, Usp18, Usp53, Utrn, Vamp5, Vangl1, Vat1, Vcam1, Vcl, Vegfc, Vim, Vsig2, Vstm4, Vtn, Vwa1, Vwf, Wee1, Wfdc1, Wwc2, Wwtr1, Xaf1, Xdh,
Yap1, Ybx3, Yes1, Zap70, Zbtb10, Zbtb46, Zc3hav1, Zfp36, Zfp36l1, Zic1, Zic2, Zic3, Zic5

Study: PMID:29892006
